# estradiol homo sapiens gpl570 gds3217 chdir

Organism: Homo sapiens
Source: Enrichr library Drug Perturbations from GEO 2014
Set type: genes differentially expressed after treatment with a drug or compound
Resource: http://www.ncbi.nlm.nih.gov/geo/

Up-regulated or higher (438):
DYNLRB1, CMBL, RPL15, DCAF6, MEAF6, ZNF217, NIPSNAP2, PPP3CA, RPL12, PRKAR1A, APLP2, CMTM6, GNAS, SDHC, MYL12B, GPR160, LAMP2, DHCR24, RPL8, RPS21, CTNNA1, ENSA, HDLBP, SELENOP, LOC645722,
WAC, MLPH, CD63, KYNU, AI827550, STAT1, SEC31A, RPL37, RPL36A, PSAP, S1PR3, VMP1, H2BC5, SOCS2, DSP, S100A10, ATP5F1E, RPS29, COX4I1, RPS4X, IQGAP1, AV756026, RPL7, EEF1G, RAB6C,
BCAS3, PDIA6, AGR2, ID2, NPNT, GPD1L, LATS2, BTG1, RPLP0, ANK3, TCAF1, ADIPOR2, SACK1B, DDX5, HILPDA, RPS6KB1, RPL10A, FBP1, PROM2, RPS19, MAP7, ASAH1, SMIM14, ESR1, ARNT2,
NFKBIA, RBL2, RPS25, TSPAN13, TMEM106C, PPT1, COX7A2, RAC1, RAB27B, TSTD1, SH3YL1, NBPF11, MARCKS, PNN, C17orf58, 224989_AT, SLC2A10, SPDEF, MYO6, TMEM59, HMGN2, CD99, HSD17B4, RPS23, LOC100132999,
SELENBP1, GRB14, TMEM150C, PLEKHF2, RPL39, RFX5, MKRN1, RPL27A, SERINC3, GAS5, UQCRB, RHOQ, PNRC1, SLC35A1, DRAM1, CLU, AB014766, ELAPOR1, ERBB2, H3P6, CSTA, HACD1, CDC42, CAPNS1, FAM162A,
PRKCSH, MALAT1, NDUFS2, MT-CO1, ESYT2, RPS9, AI828075, HS6ST2, GSTM3, HADHB, UBE2H, SAT1, RXRA, ANAPC16, YWHAQ, RMND1, HLA-C, ZFAND6, MORF4L1, SEC16A, RAB5A, PPIA, ADAR, TJP2, NUDT7,
RPS2, BASP1, CKMT1A, RACK1, NR3C1, MT-ND2, PSMD6, H2AC19, SPPL2A, TUBA1C, NME7, ITM2B, CFL1, TP53INP1, SLC44A1, EEF2, SLC25A6, RLIM, SLC12A2, RPN2, MYL12A, LGALS3, TRMT5, DKK1, UBA1,
B2M, DHX40, FAM107B, RPS6, FTH1P5, C12orf57, RPLP2, LRP10, RPL24, ID3, SERF2, RPL13A, OAT, PIK3R3, MKNK2, WIPI2, RPL31, RAB3D, TSC22D3, RABGAP1, LOC728825, TRIM37, PRKCI, TRPS1, LRATD2,
PDE8A, MYO1B, GYG1, IFIT1, TXNRD1, S100A8, TBC1D9, S100A11, HSBP1, RPS16, RPL18AP3, TSC22D1, GATA3, WSB2, PSME2, EFNA1, TMEM14A, SYTL2, CTBP2, APPBP2, FTL, BZW1, PNRC2, GAPDH, EPPK1,
LAMP1, CDC50A, ABHD17C, GALNT3, BAMBI, YPEL3, SGCG, ANXA3, ZFP36L2, MIR21, RAB11A, TCF7L2, IRF2BPL, COMT, RPL26, F11R, EEF1A1, SNHG5, RPS17, MT-ATP6, CKAP4, GRN, RPS24, RPL28, CCNG1,
PIEZO1, H1-0, RPS18, SKP1, PABPC3, SMIM26, YWHAZ, WWP1, LIMA1, CLTC, AI810669, MYL6, GULP1, HNRNPA2B1, IL1R1, ALAD, MAP1LC3B, GABARAPL2, H2AC6, TXNIP, PFDN4, ARL6IP5, FXYD3, TMSB10, CITED2,
RAB14, FAM241A, LOC100093631, IFITM3, CSNK1A1, ITPRIPL2, FGD5-AS1, PAIP2, RPL37A, SLC38A1, IDH1, NCOA3, JUP, YPEL5, SIDT1, H2BC9, TRIQK, TMEM135, ITPRID2, HUWE1, LMBRD1, ZMYND8, YY1, SUB1, ACTR3,
TACSTD2, TUG1, PRR5-ARHGAP8, CIB1, HADHA, PICALM, RPS28, LITAF, MT-CO2, SDCBP, ACTG1, DNAJC1, RPLP1, RPS7, DDIT4, AKR1C2, LRP11, CAST, RPS14, CCNI, ANXA2, COX6A1, LRATD1, CSDE1, DBI,
IRF9, NR2F2, KRT18, ERBB3, CERS2, CD24, AI091432, IDH2, ATP1B1, RPLP0P6, AQP3, CDH3, DAZAP2, ZDHHC7, SPTBN1, KITLG, USP32, EPB41L5, CYB5R1, S100P, IGSF3, PPDPF, DDR1, GNG5, FBXL16,
NQO1, RPL13AP5, MYADM, PLBD1, EEF1A1P9, RAB18, RFTN1, ATF4, EIF2AK1, PPP1R3C, ME1, ATP5ME, ABCG1, RPL30, LXN, REEP5, ACSL3, HERPUD1, EEIG2, OAZ1, AU157881, RPS3A, RPL35, KLHDC2, ANKRD50,
221798_X_AT, TMT1A, RPL18, COXFA4, CD164, GPRC5A, SQSTM1, NECTIN2, TMBIM6, LOC100129361, C9orf152, CCNG2, LSM14A, UBP1, CAT, IFITM1, ETFA, UBC, SOD1, EPCAM, ATP11C, DCPH1, MGST1, TLE1, RPS27L,
SCARB2, CD9, CDKN1B, RPL23A, ZHX2, BTG2, CCDC6, PMP22, ARL6IP1, TMA7, TPT1, MAL2, ACTB, TMSB4XP8, FKBP3, PPL, NDUFB1, YWHAE, FOXA1, ADIRF, SRSF5, ATP6V1D, EIF4B, OSBPL9, ENO1,
NTN4, CEP15, ARPC2, HEBP1, RPL7A, AW084125, HMGN1, STOM, RPS10, CTDSP2, DSTN, ACTR2, NUCKS1

Study: GDS3217
